# Tgfbeta Ikpc Bypass Dependency GSE149130 1

Organism: Mus musculus
Source: Enrichr library RNAseq Automatic GEO Signatures Mouse
Set type: genes differentially expressed between conditions of a GEO RNA-seq study

Up-regulated or higher (250):
Tpbg, Rhoq, Denr, Ak1, Limd2, Cav1, Ssx2ip, Rnf19b, Prkg2, Plat, Itgb5, Map6, Tmpo, Anxa1, Abce1, Ccl2, Adam12, C3, Pde2a, Hsph1, Lgals1, Klhl30, Ilk, Lamb1, Tgfb1,
Cd44, Pdgfa, Gm15280, Thbs1, Pdgfc, Bnip2, Rad18, Col1a1, Glipr1, Msn, Ldlr, Tiam2, Sinhcaf, Ctsc, Jag1, Slc20a1, Pcolce2, St6galnac4, Ier3, Top2a, Smo, Plekho2, Iars1, Mapk6, Hs2st1,
Vim, Myo1b, Plscr2, Zyx, Pprc1, Cfap43, Vcl, Wwtr1, Cald1, Sec24d, Amotl2, Socs5, Ncs1, Prrx2, Rsu1, Fbln2, Atxn10, Ccn4, Cyp51, Syncrip, Sh3kbp1, Gpr176, Sdc3, Loxl2, Col18a1,
Pla2g4a, Ncam1, Anxa6, Naa50, Frrs1, Lmnb1, Col5a3, Lrrc8c, Nras, Ccl7, Ripk2, Pls3, Fermt2, Gatm, Ssr3, Ext1, Tnfrsf12a, Rhobtb3, Mcm7, Mmp14, Dzip1l, Efemp2, Pdgfrl, Dnmt1, Lrrc59,
Wnt7b, Egr2, Ckap4, Tubb5, Col7a1, Septin11, Olr1, Ampd2, Col5a1, Nfatc1, Dtx4, Gpm6b, St3gal2, Bpgm, Pik3r5, Axl, Cdh6, Cdc42ep1, Gadd45a, Spp1, Zfp862-ps, Nebl, Elk3, Hmgb3, Psmd8,
Tnfaip3, Nrarp, Apbb2, Angptl2, Txndc5, Lrig1, Pxdn, Rdx, Mmd, Schip1, Irf2bpl, Smarcc1, Stk17b, Serpinh1, Topbp1, Ctps1, Tyms, Tmem132a, Gjb3, Ldlrad4, Gjb4, Nab1, Ctsl, Calu, S1pr2,
Prnp, Ahr, Bub1b, Palld, Frmd6, B3glct, Bicd2, Emp2, Creb3l1, BC030336, Phtf1, Fam111a, Gpc1, F2r, Tpm4, Mad2l1, Tmem97, Mcm4, Rcl1, Itgb1, Maged2, Arl4c, Myef2, Dse, Lhfpl2,
Pdlim7, Pum3, Ktn1, Ipo9, Kdelr3, Abcb1b, Zbtb38, Enpp2, Tubb6, Tnip3, Smc2, Wdr75, App, Timp1, Igfbp4, Sf3b3, Gas1, Hmgcr, Csf1, Cd276, Gnb4, Slc29a1, Rrm1, Amotl1, Fn1,
Cxcl5, Cse1l, Lims1, Fstl3, RP24-560O24.2, Plxnd1, Bhlhe40, Igfbp7, Il18rap, Ppp3ca, Fmnl3, Rrp12, Tnnt2, Cdh2, Tnfrsf23, Tpst2, Fxyd5, Golt1b, Ppfibp1, Scx, Tmem263, Mcm6, Slc16a2, Snx18, P4ha1,
Pdgfb, Rasa3, Bmp1, Nde1, Itga5, Pals2, Cd109, Wdr77, Rai14, Mcm2, Kirrel1, Map3k20, Stab1, Ywhag, Epn2, Plin2, Spsb1, Npc2, Mab21l4, Sorcs2, Micall2, Gja1, Fam110a, Nptxr, Snai2

Down-regulated or lower (250):
Pdxdc1, Tjp3, Clca1, Hsd17b8, Cd38, Arhgef28, Lgr4, Suox, Foxa2, Gss, Sord, Elf3, Mgst3, Ugdh, Dgat2, Sqor, Hibadh, Tmem117, Krt8, Lrrc75a, Grb7, Tmem63a, Ppp1r13b, Dok4, Ca2,
Misp, Rnase4, Selenbp1, Scamp2, Krt20, Epb41l4b, Cryz, Nherf1, Eepd1, Proser2, Slc9d1, Ncoa4, Fam107b, Pls1, Itfg1, Ugt2b34, Uap1l1, Dstn, Tnfrsf21, Lgals4, Cyp2s1, Tob1, St3gal4, H2-T23, Tprn,
Tpd52, Gpa33, Muc1, Agpat2, Mxd1, Plac8, Tmt1a, Prr13, Serpinb1a, Asah1, Eps8l3, Lima1, Man1a, Lgals9, Nipal1, Slc25a10, Taok3, Vars2, Atoh8, B4galnt1, Parm1, Eps8, Ephx2, Slc40a1, Rfk,
Mcu, Gmds, Mapre2, Iqgap2, Abcd3, Slc37a1, Sult1c2, Fuca1, Cyp2j6, Hgfac, AA986860, Spint2, Chn2, Epn3, Klf5, Aldh6a1, Slc35f5, Rps6ka1, Trpm4, Hadhb, Enpp5, Gsto1, Bcam, Cyp2c65, Tor3a,
Ceacam1, Gata5, Rogdi, C4bp, Krt7, Lrrc1, Ces2c, Abhd14b, Slc67a1, Gclc, Coro2a, P2rx4, Sema4a, Tinagl1, Dsg2, Sft2d2, Lgals3bp, Pex6, Clcn2, Krt19, Slc26a2, Trim14, Stk25, Sdcbp2, Gsta4,
Tspan15, Fgf1, Id1, Selenop, Tgoln1, Ethe1, Dhrs11, Anxa11, Golm1, Naga, Atp1b1, Cdh17, Mlph, Slc25a17, Cmtm7, Tmem140, Rasgef1b, Tax1bp1, Dbp, Aspa, Tmprss2, Fmo5, Anxa4, Ltbr, Pnpla2,
B3gnt3, Cystm1, Fam234a, Ifngr1, Bcat2, Sox17, Baiap2l1, Neu1, Aplp2, Perp, Micu1, Vnn1, Idh1, Rnf128, Cyb5a, Paqr5, Hnf4a, Oxct1, Slc33a1, Eeig1, Rbm47, Acox1, Sptssb, Aldh9a1, Golph3l,
Oasl1, Ugt1a6a, Dennd2d, Tmem98, Ech1, Pfn2, Dhx32, Ckmt1, Limk2, Alas1, Ahcyl2, Pdlim1, Klf4, Glul, Igsf9, Btg2, Lypd8, Rhpn2, Txnip, Stard10, Spire2, H2-D1, Pard6b, Pparg, Tlcd3a,
R3hdm4, Pdx1, Cd55, Pnpo, Aldh3a2, Lamb3, Rusc1, Rnf103, Pdk2, Sorbs1, Rab27a, Llgl2, Cyp3a13, Ctse, Tspan8, Acat1, Klc4, Pgm1, Slfn2, Ugt1a7c, Entpd5, Cdx2, Cry2, Eps8l2, Adam15,
Trim2, Dram2, Ephx1, Gpd1, Pcx, Hadh, Wnk4, Nqo1, Msln, Sh2d4a, Appl2, Ociad2, Gsta1, Lsr, Nedd4l, Mucl3, Hid1, Abcc3, Pgap6, Tuft1, Klf3, Me1, Efemp1, Cmpk1, Acad11

Study: GSE149130
